# A549 CAPECITABINE 100NM 24H

Organism: Homo sapiens
Source: Enrichr library Sciplex Drug Perturbation Signatures 2025
Set type: genes differentially expressed after treatment with a drug or compound
Resource: https://jaspar.elixir.no/

Up-regulated or higher (499):
ABCC1, ABTB3, ACACA, ACBD3, ACTR2, ACTR3, ADAM10, ADAM17, AFG2A, AGFG2, AHCYL1, AHI1, AKR1B1, AKR1B10, AKR1C1, AKR1C2, AKR1C3, ALDH3A1, AMIGO2, ANGPT1, ANKLE2, ANKRD11, ANKRD16, ANKS3, ANXA1,
ANXA2, AP2S1, APMAP, APPBP2, ARHGAP18, ARHGEF12, ARID1B, ARL4C, ARPC1B, ARSL, ASAP1, ASCC3, ATG5, ATP13A3, ATP6V0D1, ATRAID, ATRX, AURKA, BAZ1A, BAZ2B, BICRAL, BLVRB, BMPR2, BPTF, BRI3BP,
BRMS1L, BRWD3, BSG, CAB39, CALM1, CAMK2D, CASP8AP2, CAVIN1, CBX5, CCDC88A, CCND3, CCT7, CD151, CD81, CDC7, CDK6, CDKAL1, CENPI, CFAP44, CHCHD2, CHD6, CKAP4, CLCN7, CLIP4, CLTA,
CLTC, CLU, CMIP, CNNM1, CPEB2, CPEB4, CPLX2, CPNE4, CUL3, CUL4B, CWF19L1, CXXC1, CYB5B, CYP24A1, CYRIB, DCBLD2, DDB1, DDX17, DDX56, DEK, DENND5A, DHX32, DIS3L, DLG1, DLGAP4,
DNA2, DNAAF9, DNAJC8, DNM1, DNMT1, DOCK4, DPEP2, DSPP, DUSP5, DYNLRB1, E2F3, E2F7, EEF2, EGLN1, EHD2, EIF3I, EIF4E, ENO1, ENOSF1, EP400, EPB41L4A, EPN2, ERGIC2, ERLEC1, ESCO1,
ETFA, ETS2, EXO1, FADS2, FARSA, FDPS, FKBP1A, FLNA, FOXM1, FOXN2, FRMD5, FRS2, FRYL, FTH1, FTL, FUCA2, FUS, G3BP2, GALNT1, GALNT14, GAN, GANAB, GAPDH, GCLM, GCNT2,
GCNT3, GLS2, GMCL1, GNPDA1, GOLGA4, GPHN, GPRC5A, GPX2, GRB10, GSTP1, GTF2B, GTF3C4, HADHA, HCFC1R1, HDAC4, HDGFL3, HDLBP, HIF1A, HMG20A, HMGN1, HOMER1, HSP90AA1, HSP90AB1, HSPA4, HSPH1,
HYKK, IFFO2, IFT54, IGF1R, IKBIP, IMMP2L, INSR, IPO7, IREB2, ITGAV, ITPRIPL2, IWS1, JAK1, JAZF1, JUP, KCTD13, KCTD15, KIAA0319L, KIAA0930, KIF21A, KIF2A, KMT2A, KPNB1, KRIT1, KRT18,
KRT7, KRT8, KRT81, KTN1, LAMTOR4, LCOR, LHFPL2, LIN28B, LIN9, LMNA, LMNB1, LMO7, LNX1, LPCAT2, LRBA, LRP10, LRP1B, LSM4, LTAP1, M6PR, MAGED1, MAP4, MAP7, MAPKAP1, MARK3,
MBD4, MBNL1, MCM5, MCM7, MED12L, MED24, MEGF9, METTL26, METTL8, METTL9, MGLL, MICU1, MIPOL1, MLXIP, MPZL1, MRPL13, MRPL41, MRPL43, MRPS18B, MUSK, MYADM, MYL6, MYO10, MYO19, MYOF,
NAA50, NAXE, NDUFAF6, NDUFB9, NDUFS1, NDUFV3, NEDD9, NFE2L2, NHLRC2, NIPAL2, NME1, NOP56, NPM1, NR3C1, NR6A1, NRCAM, NRIP1, NT5C2, NTRK3, NUDC, NUDCD1, NUFIP2, NUP160, OAZ1, OGG1,
OSGIN2, P4HB, PALB2, PALM, PAN3, PAWR, PBK, PCCA, PCDH9, PCYOX1, PDIA6, PDZD8, PEAK1, PELP1, PEMT, PFKFB3, PFN1, PIGN, PIK3R4, PITPNC1, PITPNM2, PKM, PLEC, PLOD1, PLXNA2,
PMEPA1, PMS2, PNN, PNPLA6, POLA1, POLDIP2, POLE, POLR2A, POLR2I, PON3, PPHLN1, PPP1CA, PRKCSH, PRKDC, PRKRIP1, PRNP, PROC, PROCR, PRPF40A, PRRC2B, PRSS23, PSMA7, PSMB5, PSMD1, PSMD11,
PSME1, PSPH, PTMS, PTPN13, PTPN14, PTPRA, PUM1, RABEP2, RABEPK, RAD18, RBFOX2, RBM15, RBMS1, REEP5, RHOQ, RNF10, ROCK2, RPE, RPL11, RPL15, RPL23A, RPL30, RPL31, RPL36, RPL37A,
RPL4, RPL6, RPL7, RPLP0, RPLP1, RPLP2, RPRD2, RPS2, RPS21, RPS4X, RPS6, RPS8, RPS9, RRM2, RTN3, RXYLT1, S100A10, S100A4, SAP30BP, SCAMP4, SCARB1, SCD, SEC63, SEMA3E, SERPINE1,
SF3B2, SGCD, SH3D19, SH3GL1, SH3RF1, SHB, SHMT1, SKIC3, SLAIN2, SLC12A2, SLC16A5, SLC25A3, SLC25A43, SLC2A13, SLC2A6, SLC31A1, SLC35E4, SLC4A7, SLC7A11, SLCO3A1, SLIT3, SMC3, SMCHD1, SMG6, SMURF1,
SMYD3, SNRPD2, SNX3, SOX4, SPATA20, SPATS2L, SPECC1, SPOP, SPTBN1, SQLE, SRC, SRMS, SRPK2, SSB, SSR4, ST3GAL1, ST7L, STAG2, STAU1, STIL, STK38, SUGP2, SUMF2, SYNM, SYT17,
TAF15, TBC1D14, TBC1D16, TBC1D22B, TBC1D5, TENT4B, TFG, TFRC, TGFBI, TGFBR2, TGM2, THAP12, TKT, TLN1, TMCO1, TMED3, TMEM131, TMEM51, TMSB10, TMSB4X, TMTC3, TOP1, TP53RK, TPI1, TPM3,
TPR, TRAM1, TRIR, TSKU, TSPAN3, TSR1, TTC23, TUFM, TXN2, TXNRD1, UBE2D2, UBE2D3, UBE2H, UBE2N, UBE2Z, UBL4A, UBR5, UCHL5, UGDH, UGGT1, ULK2, UQCC1, UQCRC1, UQCRC2, USP47,
UTP20, VEZT, VIM, VKORC1L1, VPS13A, VPS51, VPS72, WASHC4, WDFY3, WDR44, WDR72, WNT7B, XRN1, YAF2, YWHAB, YWHAZ, ZC3H3, ZFP36L1, ZNF148, ZNF274, ZNF483, ZNF565, ZNF609, ZNHIT1

Down-regulated or lower (500):
ABCC3, ABCC4, ABHD18, ABHD3, ABL1, ABL2, ABR, ACBD5, ACBD6, ACYP2, ADCY9, ADIPOR2, ADNP, AFG3L2, AGAP1, AGO3, AGR2, AK1, AKAP10, AKAP13, AKT3, ALDH2, ALDH3A2, ANK3, ANO10,
ANXA13, AOPEP, AP3B1, APP, ARB2A, ARFGAP3, ARFGEF2, ARHGAP11B, ARHGAP12, ARHGAP26, ARHGAP32, ARHGAP5, ARHGEF2, ARHGEF28, ARIH1, ARPC2, ASH1L, ASPH, ASPM, ASXL1, ASXL2, ATAD2B, ATF7IP, ATM, ATP1B3,
ATRN, ATXN2, ATXN3, AVL9, BABAM2, BAIAP2L1, BCL2L1, BCL9L, BHLHE40, BIRC6, BMPR1B, C1GALT1, CAMKMT, CAPRIN1, CASK, CCDC12, CCDC57, CDC42BPA, CDHR3, CDK13, CELF1, CENPE, CENPF, CHD9, CHFR,
CKAP5, CLASP1, CLASP2, CLIP1, CLIP2, CLMN, CMSS1, CNOT11, CNTN1, CNTNAP3B, COBL, COL5A2, COMMD1, COQ10B, CRIM1, CRK, CRLF3, CRTC3, CSGALNACT1, CTBP2, CTNNA1, CTSA, CTSD, CUL5, CUX1,
DAPK1, DAZAP2, DCLRE1C, DDAH1, DDB2, DDX10, DDX46, DENND1A, DENND4C, DHDDS, DIAPH2, DIP2B, DNAJC10, DOCK5, DTNB, DYM, DYNC1H1, EFNA5, EHBP1, EIF2S3, EIF4G3, EML4, EPAS1, EPB41L1, EPB41L5,
EPS8, ERGIC1, ERRFI1, ETNK1, EVA1C, EWSR1, EXOC4, EZR, FA2H, FAM107B, FAM13A, FAM222B, FANCC, FGA, FGL1, FHIT, FMNL2, FN1, FNBP4, FNDC3B, FOXO1, FTO, FTSJ3, GABRB3, GATAD2A,
GATC, GFPT1, GGT7, GLIS3, GLYR1, GNAQ, GPATCH2, GPATCH8, GPCPD1, GRAMD1B, GSE1, GSR, GULP1, GXYLT1, GYS1, HDAC8, HDGF, HEATR5B, HECTD1, HERC1, HERC4, HEXA, HIP1, HJURP, HM13,
HMGCS1, HNRNPD, HNRNPL, HNRNPU, HNRNPUL1, HP1BP3, IGFBP3, IGSF11, INO80, INTS4, INTS6, IQSEC2, IRS1, IRS2, ITGA3, ITGA6, ITPA, ITSN1, JADE1, JMJD1C, KANSL1, KATNIP, KCNT2, KDELR1, KDM4C,
KDM6A, KIDINS220, KIF13A, KIF14, KLHL20, KLHL5, KMT5B, KNL1, KPNA6, KSR1, KYNU, LARGE1, LARP4B, LATS2, LDLR, LGR4, LIMCH1, LIMS1, LIN52, LIPH, LONP2, LPGAT1, LRMDA, LRRFIP1, LUC7L,
LUC7L3, MACROD2, MAGI3, MAML3, MAN2A1, MAP4K3, MAP4K4, MARCKS, MBTD1, MBTPS1, MCM8, MCU, MDM2, MECP2, MED13L, METTL16, MKI67, MLLT3, MLPH, MPHOSPH9, MTDH, MTUS1, MUC5AC, MUC5B, MYLK,
MYO1E, N4BP2L2, NAA15, NAP1L1, NBEA, NCOA7, NCOR1, NDEL1, NECTIN2, NF1, NFAT5, NFIB, NFX1, NIPBL, NLK, NLN, NPAS2, NPEPPS, NQO1, NR2F2, NRG1, NRP1, NSD1, NSD2, NSRP1,
NT5DC1, NUCKS1, NUP98, NVL, OGA, OPHN1, ORC5, OSBPL10, OSBPL9, OTUD7B, PALLD, PAPSS2, PARD3B, PBX1, PCDHB16, PCED1B, PCNX1, PDE10A, PDE1A, PDE3A, PDE4D, PDE8A, PECR, PHF21A, PHF3,
PHYKPL, PIBF1, PIGF, PIGL, PIP5K1A, PKP4, PLA2G4A, PLAUR, PLCB1, PLCB4, PLD5, PLEKHA6, PM20D1, PON2, POU2F1, PPA2, PPIB, PPM1G, PPP1R12B, PPP1R13B, PPP1R9A, PREPL, PRKCA, PRKCE, PSD3,
PSMD3, PTCD3, PTGR1, PTK2, PTPN3, PTPRF, PTPRM, PUM2, PUS7, QRICH1, R3HDM1, R3HDM2, RAB11FIP3, RAB1A, RAB35, RABGAP1L, RAD21, RALGAPA1, RAPGEF1, RAPH1, RARS1, RARS2, RB1, RBBP7, RBFOX3,
RBM39, RBM6, RBMS2, RBPMS, RCC1L, RCOR1, REPS1, RFX7, RHPN2, RNF145, RNF216, RNF43, ROCK1, RPL29, RPS11, RPS16, RPS5, RPTOR, RRAS2, RSU1, SAMD4A, SCAF11, SCAMP2, SCARA5, SCML2,
SCN9A, SEC22A, SEC23A, SEC24A, SEC31A, SEMA3B, SEMA3C, SETBP1, SETD5, SFPQ, SGCE, SGMS1, SGO2, SH3PXD2A, SHANK2, SHLD1, SIPA1L3, SLC23A1, SLC25A16, SLC35B4, SLC71A2, SLC7A5, SLTM, SMAD3, SMARCA4,
SMIM14, SNAP25, SND1, SNX24, SOS1, SP100, SPAG9, SPATS2, SPG7, SPIDR, SPPL2A, SQSTM1, SREBF1, SRPK1, SRSF10, SSH1, ST6GAL2, STIP1, SUPT6H, SURF4, SVIL, SYNE1, TACC2, TAF1, TAOK3,
TARBP1, TBC1D8, TCF12, TCF7L2, TENT2, TFCP2, TFPI, THADA, THOC2, THRAP3, THRB, THSD4, THSD7A, TLE1, TM4SF20, TMEM164, TMEM192, TMEM245, TMOD3, TNFRSF10B, TOM1L1, TOM1L2, TOP2A, TOP6BL, TP63,
TPM4, TPX2, TRAP1, TRAPPC9, TTC17, TTL, TUBA1C, TULP3, UBA2, UBALD1, UBE2E2, UBE2G1, UBE2R2, UBR3, UHRF2, USP37, USP48, USP53, VMP1, VPS13B, VPS35L, VPS41, VPS53, VSIG10, WAC,
WDR33, WDR73, WWC2, WWOX, XIAP, XPO1, YARS1, YEATS2, YWHAG, ZBTB20, ZC3H18, ZC3H7B, ZCCHC7, ZFAND3, ZFAND6, ZFHX3, ZFYVE9, ZKSCAN1, ZMPSTE24, ZNF346, ZNF518A, ZNF652, ZRANB3, ZSWIM6, ZZZ3
